# LJP005 HA1E 24H-NVP-AUY922-10

Organism: Homo sapiens
Source: Enrichr library LINCS L1000 Chem Pert
Set type: genes differentially expressed after treatment with a drug or compound
Resource: https://clue.io/

Up-regulated or higher (109):
NBEA, EPAS1, CAPN6, COBL, HPGD, NPY, RGCC, AURKA, ITPKB, TBC1D16, NUSAP1, GLUL, KRT19, PBX1, LITAF, BRD8, MTUS1, ETNPPL, MYO5C, ENPP2, TRIM2, A2M, SLC2A3, SELENOP, SYT1,
ASS1, FAM107A, OLFM1, SPR, FGFR2, LETMD1, C1QB, PTPRO, PIK3R3, HSPD1, DNAJB1, EPHA4, NISCH, FTH1, CITED2, SNAP25, PCLO, PTOV1, ACTA2, CEACAM1, PTGS2, YKT6, NDP, FXR1, GDPD5,
ACSM3, CCNG2, STOM, MBNL2, DDIT4, COL21A1, EIF4B, GALNT12, EZR, CHI3L1, GPNMB, MAP2K6, HSD17B11, CNOT4, NARF, ZNF331, DNAJA1, HSP90B1, ATP2B2, C14orf132, PTK2B, CEBPD, LTF, ATP9A, CCDC28A,
AGR2, MAOB, LTBP1, LMO3, PCP4, RAD21, HSPA8, EFHD1, TMEM97, CDK19, LAMP3, MAOA, NNT, HSPH1, VWA5A, B3GNT1, FOXO4, CAMK2N1, CA11, COL3A1, RAPGEF2, TSPYL5, GOLGB1, HSPA1A, RAP1GAP,
UCP2, WFS1, GPR37, PRKX, ASPM, IL1R2, SEMA3F, TOP2A, RGS2

Down-regulated or lower (169):
DACT1, DNAJA3, TPM1, GLIPR1, TMEM158, TGFBI, FOSL1, STK17A, SOX4, PHLDA1, PRR7, COL5A1, TNC, CDH2, NRG1, COL1A1, GLS, LMCD1, JAG1, GREM1, DUSP7, ALB, NKX3-1, SPINK2, SERPINB2,
PEA15, POLD4, SPRR1B, KRT16, KRT6B, KRT10, INSIG1, CAPN2, GATA6, AK4, TACSTD2, TNFRSF12A, GFPT2, FABP5, COMP, SATB2, AMIGO2, EDN1, RRAS2, PTX3, TUBB2A, KLF10, SPON2, IL32, TGFA,
VCAN, CXCL12, COL10A1, RRS1, THBS1, EGR1, NREP, KRT1, NOP10, IER3, KLF6, RUNX1, GADD45B, SERPINE1, PDLIM2, DSP, JCHAIN, DPYSL3, INHBA, PDZK1IP1, DENND5A, BNIP3, HMGCS1, HES1, SERTAD2,
EPHB2, JUN, CPE, LSM7, DUSP6, HOPX, SDC1, IGFBP3, FBN1, TFF3, PDGFC, GRB10, EPHA2, ZMIZ1, MARCKS, AOX1, TSC22D2, MOK, COPS7A, CXCL1, MAP1B, PDLIM5, ELK3, BHLHE40, NFKBIA,
AXL, GADD45A, LOX, TFF1, TLE1, LRP4, TM4SF1, NRCAM, S100A2, COL11A1, PDGFA, AMDHD2, ID1, KLF4, H2BC12, IMPA2, LIF, SPOCK1, SERPINE2, RBMS1, SPHK1, KRT6A, DUSP10, ATP5MC1, NEDD4,
CALML5, SRM, PLAU, ALDH1A3, CRISPLD2, CCL2, RAD23B, MT2A, HBEGF, COL6A2, SOX9, MCL1, CFLAR, SPARC, MT1X, REG1A, FAM216A, SOBP, CEP170, TRIM16, CALML3, RAB32, PLAT, GPX1, QSOX1,
FTSJ1, COL14A1, DLX2, PHLDA2, MLLT11, PLK2, NOP16, ADAM12, NID1, SPRR1A, HMOX2, MMP2, IGHM, SNAI2, MYC, TIMM8B, ADGRG1, CXCL14, CXCL8
